# CPC010 VCAP 6H-BRD-K28916077-10.0

Organism: Homo sapiens
Source: Enrichr library LINCS L1000 Chem Pert
Set type: genes differentially expressed after treatment with a drug or compound
Resource: https://clue.io/

Up-regulated or higher (34):
ABHD6, AK2, ANKRA2, APOE, ARHGAP28, ARID5B, ATP5F1D, AURKA, BATF, C11orf71, CA12, CBFA2T2, CCDC59, CD44, DICER1, DSG2, DUSP5, FBXL12, GOLGB1, HNF4G, IGHM, JPT2, MPP3, NAXD, NOTCH1,
NOX1, PMVK, PRCP, PTK2B, RAI14, SMYD3, SYK, XBP1, ZNF586

Down-regulated or lower (17):
BAIAP3, ASPN, SMNDC1, AGK, CASKIN2, LYRM1, CENPN, CRYZ, SNHG20, ADGRB3, DUSP14, AURKA, CCDC144A, PLS1, MAPKAPK2, CYLD, ESR1
